Organism: Mus musculus
Source: Enrichr library RNAseq Automatic GEO Signatures Mouse
Set type: genes differentially expressed between conditions of a GEO RNA-seq study

Up-regulated or higher (250):
6430548M08Rik, Abcf3, Acap3, Adgrl3, Adm2, Agap3, Ahsg, Akap17b, Anapc4, Ankhd1, Ankrd11, Ankrd17, Ap3d1, Araf, Arfgap1, Arfgap3, Arhgap31, Armcx2, Armcx3, Armcx4, Atf5, Atf6b, Atp13a1, Bcan, Bhlha15,
Bscl2, Calu, Cbx4, Cdk11b, Cdr2, Cdr2l, Cdt1, Cend1, Cep170b, Chga, Chpf, Chpf2, Ckap4, Clptm1, Clptm1l, Cnnm2, Copa, Copb1, Copb2, Cpox, Cpsf2, Creb3, Creb3l2, Creld2, Cyb5r1,
Ddit3, Ddost, Derl1, Dnajb11, Dnajb9, Dnajc3, Eda2r, Edem1, Edem2, Edem3, Eif2ak3, Eif2b4, Eif3c, Eif3d, Eif3m, Eif4b, Eif4g1, Emc7, En2, Entpd7, Epha5, Erlec1, Erp29, Erp44, Exosc10,
Fam114a1, Fastk, Fbxo33, Fkbp11, Fkbp14, Fndc3b, Fosl2, Fras1, Gak, Gata2, Gbf1, Gdf15, Gga2, Ggnbp2, Gmppb, Gnptg, Golga2, Golga3, Golgb1, Golim4, Gorasp2, Gpr108, Gucy2c, H13, Hapln4,
Hcfc1, Hcfc2, Hdlbp, Hid1, Hspa13, Hspa5, Hspa8, Hvcn1, Hyou1, Ifrd1, Ift20, Igfbp5, Impdh1, Irs4, Kazald1, Kdelr2, Kdelr3, Lman1, Lonp1, Lrrc41, Lrrc59, Lrrn3, Ltn1, Manf, Marveld1,
Mest, Midn, Mgat2, Mon2, Nbas, Necab2, Niban1, Npdc1, Nrcam, Ntrk3, Nucb2, Nup153, Nxpe3, Nxph1, Os9, Osbp, Pcdh9, Pde4dip, Pdia4, Pdia6, Pds5a, Pdxdc1, Pelo, Plcxd2, Plpp5,
Polr2b, Ppib, Ppp4r1, Ppp4r3a, Preb, Prkcsh, Prrc1, Prrc2c, Psmc2, Ptprg, Pum2, Rab3d, Rabl6, Rlim, Rnf4, Rnh1, Rpn1, Rpn2, Rps6ka2, Rrbp1, Rusc1, Scfd1, Sco2, Sdc1, Sdf2l1,
Sdk1, Sec16a, Sec23b, Sec23ip, Sec24d, Sec31a, Sec61a1, Sel1l3, Selenof, Selenom, Selenos, Sertad4b, Slc20a1, Slc2a6, Slc35b1, Slc38a10, Slc39a6, Slc39a7, Smarca2, Smim14, Son, Spcs2, Sqstm1, Srp54a, Srp54b,
Srp68, Srp72, Srprb, Ssr1, Ssr2, Ssr4, Stag1, Stbd1, Stk32a, Stt3a, Surf4, Sytl4, Syvn1, Tbl2, Tbrg1, Tcf12, Tfg, Tmed10, Tmed2, Tmed3, Tmem165, Tmem214, Tmem248, Tmem263, Tob1,
Trabd, Trappc8, Trp53bp1, Tspan7, Tssc4, Txndc11, Txndc5, Uba1, Uba5, Ubr3, Ubr5, Unc13b, Uso1, Wac, Wdr7, Wfs1, Xbp1, Xpo1, Yipf5, Yme1l1, Zcchc12, Zfp710, Zfp9, Zfpm1, Zfr

Down-regulated or lower (250):
Entrep2, Slc43a2, Elapor2, Aldoa, Tbc1d16, Tox3, Muc20, Fgf1, Susd5, Megf11, Tagln2, Stmn1, Abcc8, Foxa2, Ccnb2, Ncam1, Mif, Fam20a, Cald1, Nsdhl, Lypd8l, Cd9, Bckdha, Srl, Ephb3,
Fxyd6, Rgs9, Krt8, Pam, Tfrc, Fgfr1, Uchl1, Abca8b, Eln, Kcnj11, Actg1, Mt2, Adgrd1, Sytl2, Gm10123, Apobec3, Dusp3, Acaa2, Tmprss4, Gna14, Cacnb1, Eef2, Atp2a3, Psap, Gstp2,
Kcnk16, Scg2, Klk1, Anxa4, Lynx1, Sowahc, Bcl2, Arsg, Nptx1, Lasp1, Foxj1, Cd164, Krt4, Gng12, Ahnak, Anp32e, Fbxo32, Fabp5, Mettl27, Krt7, Crip1, Trp53i11, Pcp4, Smad9, Gm6166,
Susd1, Cystm1, Tat, Podxl, Tent5c, Dmkn, Sln, Ctsf, Klf6, Arhgap45, Pcx, Tesc, Atp1a1, Pomc, Eef1a1, Cdc50a, Ccdc50, Scd2, Gstp1, mt-Co3, Mcf2l, Dusp8, Spon2, Tm4sf1, Gm3164,
Ostf1, Prlr, Aplp1, Znrf2, mt-Nd6, Clcn4, Syt7, Pmvk, Sgms2, Spock2, Pnpla2, Scml4, mt-Cytb, Park7, Ece1, Aplp2, mt-Co2, Doc2b, Bnip3l, Top2a, Ppia, Ccni, mt-Nd4, Chd9, Jam3,
mt-Nd5, Ntn4, Prkar1a, mt-Nd2, Bcam, Emb, Rab27a, Pdcd4, Etv1, Rprd1a, Hmgcs1, Tecpr1, Actb, Bace2, Lgi1, Igfbp4, Ldha, Aldh1b1, Aqp1, Btg2, Bsg, Castor2, Miga1, Ablim1, Ndrg1,
Stc1, Mical1, Vwa5b1, Mpp3, Fbxl20, Tpt1, Mthfd1l, Sft2d2, Pkm, Myof, Rab27b, Cpe, Scg3, Gadd45a, Ubxn10, Stard4, Hpd, Anxa2, Elfn2, Gng2, Man1c1, Gstm1, Dio2, Trpc4, B3galt5,
Tfdp2, Esrp2, Atp1a2, Il6ra, Pcsk6, Map1lc3b, Tgm5, Syngr1, Deptor, Man2b2, Rap1gap, Acat2, Syt13, Rgs4, Arl4c, Tpi1, Igdcc4, Tgm2, Rnf141, Pde4b, Net1, Glul, Mtus1, Calm2, Rtl1,
Msmo1, Serpine2, Scd1, Dhcr7, Cdc42ep3, H3f3a, Slc1a2, Map3k15, Acly, Amotl2, Hdgf, Cyb5r3, Gsdma, Hmcn2, Vwde, Cntfr, Krt23, Dennd11, Tcp11l2, Lfng, Apobec2, Spock1, Rplp2, Fdps, Sh3glb1,
Dbi, Sqor, Kif12, Idi1, Dhcr24, Lss, Gnas, Cped1, Stxbp1, Syn2, Aldoc, Pcyox1l, Tmcc3, Klc1, Babam2, Plod2, Tuba1a, Upk3a, Col18a1, Mttp, Nefl, Kcnb1, Itgb1, Nwd1, Dner

Gene set: Cell-Autonomous Enhancement Secretory Att-20 GSE132321 2
Study: GSE132321
